Organism: Homo sapiens
Source: Enrichr library LINCS L1000 Chem Pert
Set type: genes differentially expressed after treatment with a drug or compound
Resource: https://clue.io/

Up-regulated or higher (196):
ABR, ACADL, ADAR, ADCYAP1, AKR1C3, ALAS1, ALG12, ANGPTL2, ANK2, ANKMY1, ANKRA2, AP1S1, AP2B1, AP3B1, APAF1, APBA1, APBB2, APIP, APOC1, APOE, AQP4, ARF6, ARHGAP33, ARHGAP35, ARHGEF18,
ARID4B, ARIH1, ARL4C, ART3, ATF7IP, ATN1, ATP6V0E1, ATXN10, AURKA, AVP, BAIAP2, BAX, BBX, BEST2, BMP10, BMP15, BNIP3, BTF3, C10orf95, C11orf71, C1orf35, C1QA, C1QB, C2CD2L, CA5BP1,
CACYBP, CALCRL, CAMK2B, CAPZB, CCDC144A, CCNA1, CCNA2, CCND2, CCNF, CCR9, CD2BP2, CD300A, CD3E, CD68, CD8B, CDK13, CDKN2A, CDS2, CELSR3, CEP68, CFAP298, CFH, CHRDL1, CHRNA2, CLASP2,
CLEC11A, CLEC16A, CLU, CMPK1, CNPPD1, COL18A1, COL1A1, COPS7B, COPS8, CPN2, CPNE3, CPNE6, CRH, CRISP1, CRYGA, CSNK1G2, CTBP2, CYP2A6, DAPK1, DBH, DCTD, DDR1, DHRS12, DICER1, DIMT1,
DKFZP434A062, DLGAP1, DNAH3, DNASE1L3, DPM2, DR1, DST, DUSP1, DUSP22, EIF2D, ELP4, EN1, ENSA, EPOR, EPS8L1, F10, FAM53B, FOSL2, FRS2, FSHB, GADD45A, GAPVD1, GHR, GRK6, GTF2H3,
GUCY1B1, GUCY1B2, GZMK, H2AX, HBS1L, HOMER3, HSPH1, HTR5A, IDS, IGHM, ITGA10, ITGA2B, JMJD7, KAT7, KAT8, KHDRBS3, LHCGR, LINC00588, MAP2K2, MAP3K4, MEIS3P1, MELK, MIA2, MLN, MPIG6B,
MTMR7, MXI1, NAXD, NBR1, NCR3, NEU2, NOP14-AS1, NOTCH1, NPTN, NR0B1, NR0B2, NR3C1, NR3C2, NRXN2, PATJ, PBX1, PGAM1, PLS1, PLXND1, PMEPA1, PPIG, PPP6R1, PRCP, PRKCQ, PRPF18,
PRY, PSEN1, PTGES, PTK2B, RAB3GAP2, RPS6KB1, SLC17A7, SPIDR, STUM, TCF20, TCP11L1, TEDC2, TRANK1, VCAM1, VWA7, WASHC3, WWC2, ZNF821, ZNF83, ZNF862, ZNF91

Down-regulated or lower (113):
ABHD6, BMP4, AGK, PUM2, GLDC, LYRM1, COLQ, ATG9A, JMJD6, DNAJC6, CMKLR1, DBP, NALF2, ATP2C1, NUP93, AP1M2, RAC2, RPAP1, USP14, ACTR2, TCFL5, TMCO1, SMNDC1, XPNPEP1, FGA,
EPHA3, CDK5RAP3, KRT19P2, CDT1, KCNK5, TRAPPC6A, NOC2L, GRIN1, OXA1L, LINC01565, KCND3, CAPZA2, B3GALT1, GNPDA1, ATP9A, CLN3, NUSAP1, HLA-DMA, IARS2, ADCY2, CASP3, ACTR5, DNAI2, PCM1, ASGR1,
H3C11, CISD1, CYP2A7P1, CAPZB, ADSL, METTL4, TUBB6, COL4A3, ATP6V0E1, ALX3, EP300, DMAC2L, DNAH17, CBX3, GAL, CCHCR1, ANKRD12, MOG, PDE4DIP, KBTBD2, FOXM1, LPGAT1, FHL3, DIPK2B, MNAT1,
PRR15L, FAM32A, GPR161, LINC00472, RPN1, ATP2A3, ADD3, HROB, HRH3, DAXX, CD3G, P2RY13, CD4, DPH5, CD81, FERMT2, RFX5, ASMT, ARHGAP32, ATP6V1C1, IFNA2, BAHCC1, HIF1AN, APMAP, FHL2,
FBXO11, ALDOC, GABRR2, TSPAN3, ASF1A, ARHGAP25, NVL, PPP1R13B, LSM14A, GNAT1, PTGES, CRB1, FGFR2

Set: CPC010 MCF7 6H-vorinostat-10.0
